# SA-1920327

Organism: Homo sapiens
Source: Enrichr library LINCS L1000 Chem Pert Consensus Sigs
Set type: genes differentially expressed after treatment with a drug or compound
Resource: https://maayanlab.cloud/sigcom-lincs/#/Download

Up-regulated or higher (245):
A2M, ABCC4, ACP2, ADO, AFP, AKR1C1, AKR1C2, AKR1C3, ALB, ALDH3A2, AMD1, AOC1, AP2M1, APOH, APOM, AQP5, ARF5, ARG2, ARHGEF3, ARNT2, ASXL2, ATP6V0E2, AZGP1, BASP1, BCAM,
BEX4, BGN, BPIFA1, C5, CASP10, CASP2, CCNB2, CD151, CD38, CD44, CDC42EP3, CDH1, CDH2, CDH6, CDK2AP1, CELSR2, CEMIP, CFB, CFTR, CHI3L1, CHST2, CIAO3, CLDN1, CMTM6, CP,
CRYM, DDX3Y, DEFB1, DKK3, DNAJB1, DNAJC7, DPYS, DPYSL4, EFNA1, EFNB3, EIF1AY, EIF1B, EIF5A, ELMO3, ELOVL5, ENTPD6, EPCAM, EPS8, FAM171A1, FGA, FGB, FGFR3, FGG, FKBP4, FLOT2,
FOLR1, FZD5, GGH, GJA1, GJB1, GLCE, GNAI1, GPC4, GPX2, GRB7, GSTP1, GTPBP8, HDHD3, HGD, HPN, HRAS, ID1, IGFBP6, INHBA, IPO13, IRS2, ISG20, ITGBL1, ITIH2, JAG1,
KCNN4, KDM5D, KIF5B, KLHL24, KLK11, KLK2, KLK3, KRT14, KRT15, KRT5, KRT6A, KRT6B, LAMP3, LGALS2, LGR5, LOX, LSR, LYN, MAGED1, MANSC1, MAPK1IP1L, MECOM, MED13, MED24, MICALL1,
MLF2, MPC2, MPZL2, MSLN, MSMB, MUC5B, MYB, MYH10, NDFIP1, NEFH, NEO1, NIP7, NME4, NOTCH1, NOX4, NQO1, NR1D2, NT5E, NUDT11, ODC1, ORAI3, OSBPL10, P4HTM, PCP4, PCSK1N,
PDCD10, PDE9A, PEG10, PHLDA2, PLA2G15, PLAAT1, PLCB1, PLD3, PLPPR1, PLPPR4, PLSCR3, PNPLA2, POMGNT1, PPP2R3A, PRAME, PRMT1, PRPF4, PRSS8, PSMD13, PSMD3, PTMS, PTP4A1, PTPRO, PXN, RAB40B,
RAB5IF, RAI14, RAI2, RASGRP3, RASSF7, RBM3, REPIN1, RETREG1, RGCC, RNF41, RNF43, RNH1, RPS4Y1, RTN1, S100A2, SCNN1A, SERPINB6, SERPINF2, SH3TC1, SHC1, SIRT3, SLC15A2, SLC25A1, SLC35D2, SLC35E3,
SLC44A4, SMAD1, SOX11, SPARC, SPINT2, SPOCK1, SPTSSA, SRPRB, ST6GAL1, STARD7, STATH, SUOX, SYNGR2, SYT1, TAGLN2, TCEA2, TCF4, TF, TGM2, TIMP3, TLK2, TMC6, TMEM158, TMEM176B, TNFSF10,
TOP2A, TREM2, TRIB2, TRIOBP, TSPAN8, TSPAN9, TSPO, TSPYL5, TUBA1A, TWIST1, TXNDC9, UCHL1, UROS, VRK3, VTN, WFDC2, WIF1, ZBTB38, ZNF587, ZNF606

Down-regulated or lower (248):
UGT2B28, RRAGD, CXCL5, CARHSP1, IFI27, GALNT2, ADAMTS1, CD3D, GATA6, MAP7, CD69, TENT5A, PLAT, ANK2, SERHL2, CD8A, CGA, MAGEA6, CYBA, C7, POLR2K, MAN1C1, PPP2CB, PRDX2, RNASE1,
KCTD12, TYROBP, HNRNPH3, TACC1, CLC, RESF1, SPARCL1, CALML5, PEG3, TRMT13, RBM34, GPNMB, TPD52, PPIF, F13A1, SAMSN1, CTSG, IL33R, YTHDF1, G0S2, PRF1, DOCK9, ARHGAP32, SKAP2, VSIG4,
NRN1, CST6, GNLY, MGAM, LAMP5, MX1, SMC1A, RASIP1, COX17, COL9A3, THBD, ATF3, EMP2, PLAC8, KCTD5, RASSF2, CKS2, PARP2, QPRT, SERPINB1, MKNK1, LGALS1, OLFML3, ATP5MG, POLR2I,
S100A12, CCNF, CCL5, SLC39A6, GZMH, ATP8A1, STUB1, EFHD1, LCK, ANXA3, PDLIM3, HILPDA, PDGFRL, CST7, DENND2D, NUDT9, PCSK5, IFITM1, HSPB8, CPA3, GAS7, FCGBP, CSF1R, PLIN1, ISG15,
CCNG2, TGFBR3, ASAH1, PTPN13, RPA3, MAGEA1, ANKS1A, CDA, DHDDS, IFI30, GGCT, MCAM, CHN2, GZMA, REEP5, CDKN2A, GALNT1, CCN1, HOXC6, KLF9, AMIGO2, MMP9, NES, SLC39A4, ZEB2,
ADCY9, ITGAV, CEP57, CDC20, SCUBE2, GPR171, GZMB, SRPX, TPM4, ADH1B, HERC5, PLBD1, BDH2, RBP1, LSM5, CAV1, CSRP1, DAAM1, SLC19A2, GRK5, MGST3, IL32, LAMC1, NLGN4X, PUDP,
CILP, PLK1, EGR3, GSTM3, SLC24A3, ALOX5AP, ERGIC2, PXDN, CTSW, SCGB2A2, DHRS2, GAS1, INSIG1, ADGRL2, HOXA5, SRSF1, RBM26, REG3A, SYNE1, CTSC, GDPD3, NRCAM, ASS1, MKNK2, TPBG,
VWA5A, P2RY14, STAB1, CSF2RB, P2RX5, GALNT3, SORL1, ADA, BST2, CELF2, LMCD1, DMTF1, CDCA4, CSRP2, TIMM22, DSTN, CD163, SLC39A8, NKG7, VPS13C, PLAAT3, ITPRID2, PPBP, STK26, C1QB,
CD36, MAGEA12, GPM6B, OLFML2B, ATP5ME, NRIP1, GBP2, EDF1, COL6A2, IQGAP2, CTSA, ACTC1, MAGEA3, FOXF1, STAT3, STARD13, SYNM, KRT19, RBMS1, ACTA1, SERPINB2, RHOBTB3, KLRK1, ARAP2, ACKR3,
ISLR, FOSB, SLC1A1, ICAM1, JARID2, ANO1, MDFIC, TSPAN13, S100P, OSR2, ATP2A3, FXYD5, PKIA, SRC, ITK, S100A11, ABCA8, THBS4, SERPING1, FEZ2, IL1R1, ITM2A, GATM
